GSE67266 7 V 4 ETOPOSIDE MOUSE
Mus musculus, Enrichr library RummaGEO DrugPerturbations 2025

Study: GSE67266
Set type: genes differentially expressed after treatment with a drug or compound
Resource: https://rummageo.com/

Up-regulated or higher (532):
Itga1, Prkar2b, Slc24a3, Rassf8, Prkg1, Dtna, Dennd2b, Pou3f3, Tgfb1i1, Srpx, Fam117b, Tmem252, Cdk14, Pdlim2, Tmpo, Enah, Fzd7, Ldlrad4, Gas1, Ppp2r5e, Prdm16, Cemip, Ctif, Bend5, Hcfc1r1,
Lmod1, Rbms1, Gpsm2, Lgr5, Nudcd3, Cables1, Oxsr1, Ptpn9, Stard4, Atp1b1, Camk2g, Zfand3, Ide, Wls, Myof, Reep4, Cldn1, Oxct1, Nenf, Adra2a, Igfbp2, Pgm5, Camk2d, St3gal1, Prrg3,
Cnn1, Alx4, Ctnna2, Pax1, Wnt5a, Aspm, Ptn, Ankrd27, Ror1, Ctnnd1, Rad21, Bmpr1a, Raf1, Col8a1, Ccna2, Oaz2, Lonrf2, Agtr2, Dock9, Fndc3b, Ccni, Sqle, Arid5b, Sgcd, Brinp1,
Kif2c, Plpp1, Rcan2, Tceal3, Syt11, Fer, Eprs1, Scara3, Mamld1, Zfp827, Pls3, Chi3l1, Arnt2, Pdzd4, Ptgfr, Rgl1, Arhgap28, Smco4, Atp8b1, Thbs1, Wwtr1, Pax3, Renbp, Gxylt2, Kras,
Il1rap, Mex3b, Ptprk, Kat2b, Cald1, Map4, Epha3, Gnaq, Cenpf, Myo1e, Olfml1, Entrep2, Nfkb1, Kif5c, Fto, Prc1, Qtman, Eml1, Pkp4, Grem1, Epdr1, Cry1, Igf1r, Cyth3, Il11ra1,
Setbp1, Cped1, Eepd1, Plk1, Pax7, Fgfr2, Wipf1, Borcs5, Raly, Cdon, Scpep1, Maoa, Btaf1, Adra1d, Fjx1, Tbx3, Abhd17c, Cnksr3, Tmem271rt, Rock2, Lhx8, Galnt17, Lhfpl1, Gpm6a, Pmp22,
Tmem218, Plpp3, Aqp1, Rerg, Smoc2, Rai14, Gcnt4, Map1lc3a, Lims1, Cracd, Capn6, Plcl1, Nedd4, Pde5a, Zyx, Ttc3, Lima1, Timp2, Abtb2, Zfp609, Tcf12, Hacd2, Cavin3, Ckap5, Kcnf1,
Fmnl2, Timp3, Marcks, Pafah1b1, Tbl2, Prrx2, Dipk2a, Slc12a2, Arhgef39, Slit2, Gpnmb, Cnn3, Dlk1, Naaladl2, Myo1d, Atl3, Cdkn1b, Mpped2, Bri3bp, Pds5a, Large1, Col6a6, Nrf1, Ppp3ca, Fam171b,
Sh3kbp1, Tenm4, Gas2l3, Atxn1, Gphn, Cask, Aff3, Klhl13, Faf1, Mab21l2, Sgce, Sostdc1, Adh7, Nxph3, Desi2, Apbb2, Lmo7, Capn11, Zfp521, Irag1, Pde8b, S1pr3, Cyp26b1, Gli3, Bpgm,
Diaph3, Dip2c, Lclat1, Pdzrn3, Tbx15, Lhx6, Nfix, Ccn5, Kctd15, Cdc42ep3, Pygb, Pcp4l1, Bub1b, Myl9, Dpysl2, Erc1, Atp10a, Rab31, Cenpv, Runx1t1, Farp1, Mgp, Mical2, Mmp16, Plcb1,
Kif11, Nhsl2, Meis2, Mecom, Slc1a3, Lama4, Klhl23, Sim1, Tpx2, Frem1, Klf2, Ano6, Sv2c, Rgs4, Sdc4, Wdfy1, Tanc1, Ebf4, Slc44a1, Ctse, Msrb3, Lims2, Il17rd, Mc4r, Epb41l4b,
Iqgap3, Pimreg, Meox2, Ctdspl, Cacna1c, Il1rn, Sntb1, Meox1, Adgrl2, Ppp1r3c, Cers6, Mtmr6, Prickle1, Bnc2, Pmepa1, Ptprz1, Nnt, Ebf1, Dio3, Tmem178, KIF4A, Bmp3, Rnf144a, Bicc1, Cdh2,
Chst15, Ext1, Ptprb, Mxd3, Prkar1b, Foxc1, Prkca, Tmem26, Esyt2, Dipk1b, Ppp1r12a, Fgfrl1, Ripor2, Dyrk1a, Ddah2, Mylk, Stc2, Fabp3, Unc5c, Dars2, Adm, Pigc, Twist1, Pcdh19, Tfap2b,
Sec24d, Tafa2, Eps8, Tspyl4, Tsc22d3, Tgfb3, Fhl2, Pif1, Pik3ip1, Maml2, Rab2a, Clasp2, Ift81, Steap3, Sh3bp4, Adamtsl1, Pawr, Vstm4, Insc, Nfib, Arhgap42, Foxg1, Trib2, Limch1, Ptprd,
Impact, Shox2, Yap1, Sfpq, Asap1, Pbx3, Sipa1l1, Slc6a6, Serpinf1, Cdc25b, Ecpas, Ctnnal1, Nhs, Satb2, Uvrag, Hspb6, Pkn1, Igfbp4, Enpp5, B3gnt9, Klf15, Tcf7l2, Lrrc8b, Fermt2, Pip4k2a,
Hnrnpdl, Pias2, Pard3b, Colec12, Bok, Kank4, Galnt14, Mest, Adarb1, Troap, Sema3a, Rftn2, Ankmy2, Scrn1, Scara5, Grk5, Vcl, Neurl1b, Myh10, Mtss2, Sdc2, Klhl29, Lmcd1, Prkd1, Tmem63a,
Snx9, Ncald, Ccny, Mapk3, Hmgcs1, Trim71, Lyplal1, Dmd, Adamtsl3, Hnrnpr, Lpp, Gata2, Sapcd2, Iglon5, Sik3, Prrx1, Spta1, Nacad, Clstn2, Slc35f1, Cdkn2c, Rbpms, Gstt1, Phf20, Mcc,
Rbms3, Mllt3, Lgalsl, Eef2k, Pcdhac2, Gtf2i, Samd4, Kif20a, Pla2g15, Tnfaip8l1, Eya1, Alx3, Cdh6, Slc25a12, Pla2g4a, Depdc1b, Tram2, St3gal5, Dkk3, Kcne4, Lbh, Mapkap1, Phldb2, Arl5a, Tead1,
Trps1, Itga8, Focad, Slc25a10, Egfl6, Akt3, Entpd3, Rab9, Sema5b, Slc4a4, Ndrg3, Pygo1, Rnf157, Gabra4, Ctdsp2, Atp6v0e2, Rsrc1, Myh11, KIAA1217, Gpr176, Hmga2, Alx1, Ldb2, Htra1, Tbl1xr1,
Slco3a1, Tafa5, Nfia, Hmmr, Tmem164, Nedd9, Pdlim5, Lix1l, Ube2e3, Pdp1, Mdfic, Syne3, Uhrf2, Pum1, Tmtc2, Hpse2, Fbxw11, Hunk, Phf19, Plcb4, Ociad2, Eri3, Nbn, Bmi1, Pdgfra,
Ung, Pde3a, Ect2, Oxr1, Pknox2, Rhoj, Lrig3, Boc, Eid1, Prxl2c, Mark1, Msx1, Myo1b, Pard3, Amot, Mccc2, Lurap1l, Map4k3, H1f1, Lsamp, Pbx1, Tnfsf18, Arhgap10, Arhgap29, Mbnl2,
Ism1, Cdh11, Grid2, Swap70, Ghrl, Elovl6, Id4

Down-regulated or lower (339):
Pak6, Rgs5, Ttc23, Xirp1, Slc25a48, Plek2, Prrg4, Ccp110, Fermt1, Btg1, Klhdc7a, Tex15, Scn11a, Sh3bgrl2, Pmaip1, Aaas, Abl2, Eva1c, Kctd11, Vnn1, Pabir2, Ttll9, Palm3, Rhbdl2, Tfpi,
Acer2, Bnc1, Gjb5, Fas, Ptgs2, Pidd1, Cyyr1, Iqcg, Robo3, Nfkbia, Slc27a3, Crip2, Gria4, Ahi1, Klhdc1, Abcd4, Btg2, Cpt1c, Col17a1, Scn3b, Tmem154, Anks1b, Perp, Rp1, Casp7,
Gpat3, Ttc19, Esr2, Trp53inp1, Map3k6, Nabp1, Ccng1, Hyal1, Eed, Cd55, Zscan10, Ppp1r36, Plk5, Acad11, Cma1, Cr2, Gprc5a, Eddm3b, Myom3, Depdc7, Slc4a11, Btg4, Prkaa2, Htr2a, ZNF7,
Dkkl1, Artn, Wnt9a, Nlrc5, Plg, Phlda1, Fzd10, Ibsp, Ptges, Mpg, Tmem19, Pm20d1, Ccdc183, Crocc2, Per3, Tshr, Itga2, Mob1b, Mybl1, Garnl3, Fsip2, Tnfrsf18, Cldn4, Inpp1, Tgfa,
Ankk1, Tbc1d8, Rnd1, Angpt2, Grhl3, Rab44, Smtnl1, Kcnj15, Lpar6, Klhl28, Sacs, Trp73, Pik3r3, Acaa1a, Has2, Rnpep, Csn2, ZNF688, Poln, Srl, Tnfaip3, Insyn2a, Aldh4a1, Kcns3, Ptpdc1,
Cd80, Cplx1, Slc25a42, Wdr35, Ddias, Zfp365, Celf5, Frrs1, Rai2, Arap2, Pkd1l1, Mak16, Ank3, Slc2a9, R3hdml, Yod1, Mmp10, Fam13a, Zfp385a, Mapkapk2, Igsf9b, Casp3, Ang, Nanos1, Dennd2c,
Lhfpl1, Map3k13, Reep2, Tmc7, Jag2, Lrrc57, Rnmt, Cdh26, Nek3, Srsf12, Dsc3, Tgm1, Elmod2, Pjvk, Rad51, Gpr158, Cep126, Ei24, Bmal2, Ppp1r3a, Paqr5, Slc19a2, Sdcbp2, Rbm4, Pkhd1l1,
Plekhg4, Svop, Mllt11, Cfap119, Nod2, Pierce1, Procr, Krt15, Slc66a3, Cxxc4, Fam221a, Ascl2, Blcap, Scn4b, Itih2, Stxbp5l, Nobox, Cercam, Pafah1b2, Plk2, Dnah6, Mab21l3, Lif, Kank3, Btbd19,
Lpin1, Mgam, Pigf, Cenpt, Fam124a, Samd12, Fbxw9, Rrm2b, Gdf15, Cdkn1a, Ankrd6, Exoc3l2, Ttc9, Klf10, Capn8, Sytl1, Spon1, Mdm2, Arhgef4, Tnfrsf10b, Arrdc3, Rpe, Cfb, Zfp57, Chuk,
Eda2r, Mpp7, Plod2, Rb1, Srd5a2, Ano3, Hmgcll1, Ampd2, Pla2r1, Skil, Ppp2r2c, Ddit4l, Mthfsd, Muc16, Tmtc3, Mttp, Dcxr, Cgref1, Abhd14b, Mreg, Ulk3, Espn, Lrtm3, Trim11, Lacc1,
Slc25a37, S1pr5, Bscl2, Lin7c, Atp13a5, Slc25a36, Syt16, St14, Plpbp, Sctr, Myot, Adrb3, Azin2, Efs, Scmh1, Ca12, Carhsp1, Sec14l5, Gss, Ltb4r1, Cpped1, Prps2, Mettl6, Elf3, Eogt,
Ccdc122, Tsku, Fam161a, Hbegf, Bcam, Ereg, Vcan, Rnf181, Sp4, Thyn1, Dcaf4, Nsmaf, Arhgef28, Dchs2, Bmp8a, Aste1, Inka2, Notch3, Ercc5, Nr1d1, Rpl29, Cabp1, Duox1, Sec16b, Osmr,
Htr2c, Celf4, Nfkbiz, Tmem184c, Garin1b, Fah, Abhd4, Serpine2, Polr2a, Lrrc3, Bdkrb2, Aoc2, Kcnab2, Krt13, Magel2, Mapkapk3, Abcb1b, Ptp4a3, Apaf1, Enpp2, Gadd45a, Shld2, Ltb4r2, Rfx7, Trim7,
Dgka, Acad8, Rgcc, Pabpc1, Col7a1, Slc5a8, Cited4, Icam1, Rprm, Fosl1, Loxl4, Fhip1b, Polk, Tmem51
